Gene set: Markers Of Amygdaloid Transition Zone In Amygdala PMID22996553
Species: Mus musculus
Database: Enrichr library HDSigDB Mouse 2021
Study: PMID:22996553
Set type: gene signatures collected for Huntington's disease research
Resource: https://www.hdinhd.org/

Genes (83):
Alkal2, Ano9, Apobr, Arhgap6, Bnc2, Cabp7, Calr3, Ccdc42, Ccl1, Cdkn2b, Cst7, Ddc, Ddx4, Dppa2, Egf, En2, Eps8l3, Evc, Fbxw8, Fcer1a, Fga, Fmr1nb, Foxa2, Fst, Gata3,
Gbx2, Gcgr, Glra1, Grap, Hrob, Il13, Jsrp1, Kcp, Klf17, Krt77, Lrrc2, Lypd1, Lyzl1, M1ap, Meox1, Mia2, Mpig6b, Mrgpre, Ms4a10, Mstn, Myh8, Naaladl1, Ndst4, Nlrp12, Oxtr,
P2ry10, P4ha3, Pde6c, Pgs1, Phox2b, Pik3r5, Pnma5, Ppm1f, Prap1, Ptk6, Rreb1, Sardh, Scml4, Slamf7, Slc10a1, Slc18a1, Slc5a5, Slc6a11, Tac4, Tas1r1, Tas1r3, Tff2, Tlr6, Tmprss3, Tnfrsf11b,
Tnp1, Trim15, Trim31, Tsks, Upk3b, Ush2a, Wnt8a, Zcchc13
